Set: IRF5
Species: Homo sapiens
Database: Harmonizome dataset LINCS L1000 CMAP CRISPR Knockout Consensus Signatures
Description: interferon regulatory factor 5. This gene encodes a member of the interferon regulatory factor (IRF) family, a group of transcription factors with diverse roles, including virus-mediated activation of interferon, and modulation of cell growth, differentiation, apoptosis, and immune system activity. Members of the IRF family are characterized by a conserved N-terminal DNA-binding domain containing tryptophan (W) repeats. Multiple transcript variants encoding different isoforms have been found for this gene, and a 30-nt indel polymorphism (SNP rs60344245) can result in loss of a 10-aa segment. [provided by RefSeq, Mar 2010] (NCBI Entrez Gene Database, 3663)
Link: https://ncbi.nlm.nih.gov/gene/3663
Set type: gene perturbation
Association: gene-gene associations by differential expression of gene A following perturbation of gene B
Measurement: gene expression by L1000 assay

Increased expression (249):
WDR7, DEGS1, APOD, MAP7, MMP1, PMP22, TGM2, ASPN, DSP, CD9, NVL, VEGFA, RAMP1, ELOVL5, RAPSN, BCHE, SKIC2, FIS1, LY6E, TPSAB1, EML3, FASN, PTN, MBL2, LMNA,
SNRNP70, NNMT, SPON2, SCGB2A2, STK26, SLC29A1, KIAA0930, AHNAK2, SERPING1, AGAP1, DAPK1, TIMM22, EMP3, HOPX, PLD3, CD81, GGA1, CYB5A, SPRED2, ARHGEF12, CD14, PLAAT3, SERPINF1, POSTN, RRAGA,
TSPAN4, RIN2, DYNLL1, TGFB3, TNS3, TUBB4B, CP, TRIO, LDOC1, CYP1B1, ACADVL, P4HTM, NOTCH1, CXCL13, RPS4Y1, CD163, TGFB1I1, FAM30A, COL3A1, ABCA2, MICALL2, TIMP3, KCNN2, NAPA, SDC3,
FBLN2, LAMB2, TYMS, IGFBP3, PLCB3, SPINK2, PTP4A3, FKBP11, TNK2, KCND3, SLC4A2, SFRP4, CROCCP2, AZGP1, CNPY3, IGFBP1, HSPB8, YBX3, CTSD, REXO2, KCTD5, MTA1, SPRY1, C1QB, PGGHG,
CD320, C6, SFTPB, ELN, HMGB3, RPRD2, TCF4, KRT14, KANK1, GNA11, SIGLEC1, CRY1, CCL19, AKR1B1, C1QA, FN1, PCNA, PLEC, IDH3B, SYNM, SAMD4A, MLPH, PLA2G7, AKR7A2, IPO13,
PDGFRB, REEP1, DNMT1, SCGB1D2, TTC38, STAB1, HPGD, AKR1C1, PMF1, GUSB, SLIT2, RBFOX2, SFN, AKAP9, PAEP, SSBP2, RNASE1, STK25, SFTPA2, AKT1, CTSK, TES, KANK2, ZBTB20, CAPN2,
PHLDA2, ITGB2, STEAP3, SETBP1, UBR4, MELK, NDUFV1, MCOLN1, ITGA7, CMTR1, GRAMD4, PRDX4, MKNK1, AGRN, AMDHD2, TNC, CLDN4, CDKN2A, DDAH1, GLA, PXDN, TMEM158, TRRAP, PLA2G4C, SLC22A1,
SLC20A1, TOMM40, MAF, PLCH1, SLCO2B1, CHI3L1, ADGRF5, WWP2, AKR1C2, CDK2AP1, OAS3, DHX15, RHBDF1, COLEC12, KEAP1, DMPK, NUBP2, ACIN1, FLOT1, MICAL1, NCOR2, MCM7, KLRK1, TDO2, AK1,
IFI6, MYO6, TSPAN12, NSUN5P1, EHD2, MLLT3, KLC1, PON1, BCAT2, ANKRD10, CENPB, ITGB5, KDM5D, NOTCH2NLA, DDX39A, GAL, PPP1R14B, PCOLCE, COL16A1, KIFC3, POLR2L, PCLAF, RGS5, SIDT2, NECTIN2,
KIF5B, PDGFRL, DKFZP586I1420, RBPMS, ZCCHC2, CYP2D7, DPP4, TCTA, PXN, TACC2, E4F1, MEST, COL7A1, NUPR1, CYTL1, RGL1, FEN1, ATP1B1, TBCD, VPS16, CCR1, PERP, ABL1, ARFGAP3

Decreased expression (250):
MAL, ANXA3, ADD3, S100P, CA2, ALCAM, MT1F, LYZ, LY75, CPE, HBB, PAK1, KIF5C, ARID4A, AK4, CSTA, ANXA1, CANX, DHRS2, SST, FOLR1, ERAP2, EIF5A, ID1, MT1H,
MT1E, F2RL1, SELL, SORL1, CALB1, MT1HL1, MT1G, GCH1, TCN1, NTRK2, FGFR2, ARMCX2, HSPD1, GPC3, EAPP, CD40, CCNG1, DLK1, CD200, TFF1, MPO, SH3YL1, CFI, LTF, GATM,
S100A12, DAXX, CASP4, SET, GUCY2C, GCA, RNASET2, EIF2S3, MAP1LC3B, GALNT12, GPM6B, IL6ST, DEFB1, PTGS2, CDC42, PI3, SKAP2, MKNK2, MDK, NRN1, CDKN1A, KCNJ16, NIBAN1, LCN2, PDP1,
PIGP, EVI2A, TACSTD2, MARCKS, SPRR3, CXCL12, DAZAP2, PLPBP, CNTN1, ZNF652, CNN2, PHLDA1, HACD3, CDCA4, ID3, CTSS, FXYD3, ELANE, TPM4, AKAP12, CSGALNACT1, ATP5PD, TCEAL2, ERP44, YWHAZ,
DUOX2, PTGER4, TSPYL5, OLFM4, MT2A, PRPF4, CPVL, YPEL5, PDE4B, DKK1, GNAQ, EXOC5, PCSK1N, FGF13, RSL1D1, FHL1, ZNF430, PADI2, MYO1C, SLC2A10, CFD, IFI16, FZD6, TSPAN8, RGS10,
GSTM3, SP140L, TNFAIP3, IL2RG, DOK5, TPD52L1, RAB11FIP1, MAT2B, TXNIP, CXCL8, SCG5, DHRS3, BEX1, ALDH3B2, BTG3, CADM1, TSPAN31, PIP5K1B, CYBA, TOX, ARHGAP15, NEBL, RMND1, MNDA, PPP2R3C,
SLC39A4, ARHGEF3, KRT19, ID4, TPK1, GASK1B, MAN1A1, YIPF5, GALNT6, CLIC3, WIF1, TCF21, CHEK2, PRKCQ, KRCC1, NUDT21, BIRC3, SLC35A3, DLST, CSRP3, BEX4, MACIR, LY96, MSMO1, ADI1,
PCLO, MT1X, CEMIP, USP46, SERPINA1, CYP4B1, SLC15A2, PDIA3, AZIN1, TIMM9, ADPRM, MMD, PCP4, HSD11B2, PTBP3, NAB1, DIRAS3, ZNF140, ESRP1, XIC, CLEC2D, KLK10, TMEM243, FHIT, ITPR1,
DIAPH2, ISG20, IGFBP2, PKIA, MGAM, GTPBP8, MATR3, DCK, SLC12A1, B3GALNT1, GLIPR1, PPID, GALNT3, TGFBR2, TMPRSS4, ZFAND1, FBXL5, CAMK2N1, UCP2, ROBO1, SERPINB1, NMU, PELI2, UMOD, KPNA4,
FCN1, ASAP1, LINC00623, ZNF165, MDFIC, MS4A3, UNC45A, CEBPG, ASH2L, NDUFB5, RCN2, SH3GLB1, ENTPD1, MRS2, GEMIN2, PARM1, GDI2, RNF167, DKK3, ABHD10, SARS1, NCOA4, ELF1, CD27, NMRK1
